Silenced gene: EIF5A
Species: Homo sapiens
Database: CM4AI KOLF21J CRISPRi Gene Perturbation Atlas, Harmonizome

Up-regulated genes (485):
VPS51, RHD, GEMIN8, TNFAIP2, VCF2, MTUS2, WHRN, GPATCH1, ABCB8, TRPV3, LRRTM2, OGFRL1, RBM45, FNDC10, DLK2, ZBTB6, CHRNB3, RAPGEFL1, PF4V1, ADAMTS16, DLGAP1, RXFP1, SLCO1B1, INPP4B, BIK,
CSRNP1, LYPD3, ZNHIT2, TMEM64, BTBD6, PARP1, NOL6, SLC12A7, ELF3, ALKBH2, ADGRE5, NRP1, CCSER2, NKAIN2, RIBC2, H3C10, PLXNB1, NCF4, WDR24, HEYL, ZSCAN26, GSDMB, ZNF432, NAXD, ALDOA,
AFAP1L1, NEURL2, PRRG1, PPP4R4, RPGR, EVI2B, RAB15, PAPOLG, STAM2, UBE2H, GID8, PKD1L2, HLA-DRA, GALNTL6, NUTF2, ENO3, MOSPD1, SLC26A11, MOG, MT1A, GSTM3, DAGLA, RTL4, MT1F, ELP3,
TMEM255B, ICAM3, FLRT1, NECAB1, AOC2, OSCP1, SPAG17, ADAMTS17, PGCKA1, CFAP210, CSNK1E, AGFG2, KDELR3, SHPK, MMACHC, SLK, FAM3A, CFL2, MPG, INTS5, KIF21B, EYA2, RAMACL, FXYD1, EHD2,
GTF3C1, SLC9A5, PTPDC1, RHBDF1, ZFTA, KIF25, SYCP3, FMC1, PIK3AP1, SKA1, KMT2E, CLHC1, GLRX2, ZBTB37, DVL1, POFUT2, UQCRHL, PLAC1, ASNSD1, TWIST2, MPND, EPHX2, PDXP, DENND2C, CRHR2,
QRSL1, PREX1, SPRYD3, SPIN2B, DUS1L, SH3BP5L, FBLL1, MMP21, TMEM266, CRYBA4, ASPHD2, LYG1, TMEM270, CHST2, GNRH1, ZNF561, SLC7A2, CABLES1, TTC21A, CHAF1B, CARD9, ZNF8, TNFSF9, PHLPP2, TSLIG3C,
SRMS, C11orf98, S100A1, RIPK2, NR4A2, TAGLN3, RNF138, AKR1E2, SOBP, HYCC2, DENND2D, TMC5, DYNC2LI1, WDR90, LRRC45, ECM2, C3orf70, FLVCR2, DDX28, AKR1C1, DHRS1, IP6K2, VRK1, LIMS1, ALDH16A1,
ZNF536, TGM6, ATP12A, NMRK1, TSSK6, GPR87, C17orf78, TSPAN15, TEX19, SLC51A, RAC2, LYRM9, CLGN, SHISA7, FBXW12, TRAK2, APBB1IP, MAGEE1, MYCBPAP, KCNQ1, CCDC92B, SLC22A31, TMEM102, NFASC, EMILIN2,
KLF11, NAB1, ZNF879, CHRDL1, CARD10, CLCN2, CXCL2, AKR1C3, MLKL, WDR83, LMO1, RBFOX2, SGK3, PLEKHH3, SMIM31, CLPB, ZNF638, GGACT, ZNF653, CYP1B1, DUSP3, KAT2A, TUSC1, DTX2, CAVIN1,
QDPR, KLF1, CPN1, ZNF354B, SPP1, ZNF808, SLC13A5, SPATA33, ATAD3B, CHRNB2, WBP1, METAP1D, RASD1, LPIN2, H3C1, AP3S1, REEP2, MLLT1, EMILIN3, CCDC15, ENKUR, PROSER2, CARMIL2, URB1, MED10,
H6PD, SLC6A3, ST6GAL2, ARCN1, ACAP1, ITGA4, SLC25A30, SEMA3E, AP1B1, C9orf40, TMSB15B, RUBCN, SEZ6, TCF24, RADX, ATP1A3, TDRD7, LYPD6B, ZNF549, BBS10, GRM5, RASEF, IGFBP5, ZSCAN12, ENTPD7,
MRM1, FRZB, CPHXL2, GTF3C4, GPRIN2, RASSF7, SMIM13, HESX1, SACK1B, ADH4, C22orf23, PLPPR3, ZNF202, MMGT1, SDK2, TYMP, PLXND1, STAB2, STRIT1, ZNF883, NUAK1, CSPG5, PEX11G, MFSD1, CD36,
CD86, TSNARE1, RCN3, TCF19, LEMD2, DYRK1B, ZNF641, CD40, COL9A1, RSPO4, TNK2, BPIFC, PRR13, RASSF9, KLF9, PRXL2C, H3C4, SAMD4A, GAL3ST1, DHRS2, B3GALT1, PYROXD1, PCDHA12, TMC7, AGA,
TIRAP, POMT1, RBAK, C2orf42, TBC1D10A, PHLDB3, GORASP1, SPSB1, PLPPR1, NLRP3, KLHL2, GNPTG, SPINK1, ZNF512B, DTX1, HLA-DPB1, NSUN3, CCDC192, ATP5ME, PNMA8A, ZNF45, PSD, TMEM17, SYDE1, COL11A1,
ACTR1B, KLHDC9, EFEMP1, CENPU, CELF4, C19orf12, VSTM2A, ZNF155, ZNF691, GRAMD4, ADRA2B, VGLL3, SBNO2, ADAMTS1, B4GAT1, TMSB15C, MYOZ1, DOK3, ANKRD11, GPRC5C, COMMD8, THSD7B, FOXJ2, BRI3BP, DCDC2,
MARCHF8, CATSPERB, PROSER3, TMCO4, INSM1, DLGAP3, USE1, LOC124902694, ZNF782, AGBL5, TOP3B, CA12, TNS1, ZNF226, MTFR2, ANG, MRGPRF, SP8, CEBPD, RPUSD1, AUNIP, GABRD, PLXNC1, CYP27A1, LOXL3,
CDC50B, RNF208, RPP30, INTS1, PDGFB, SCN10A, DOK4, EFNA5, VAMP2, SGSM2, AP5Z1, SERTAD2, LOC730098, SRF, YTHDC2, TTC22, EYA1, AP4M1, C11orf42, UGT3A1, ZFYVE1, IKZF5, FAIM, SEC61G, PHF19,
STK39, RASL10B, ASAH2, EXOC6, HTRA2, MMP23B, ZNF341, ABHD16A, EPS8L1, SYNDIG1L, USP7, SCART1, ZNF799, CPA6, INAFM1, BRD4, MAN1A1, ENPP1, ANKRD34B, PER2, ZNF687, RIF1, MUC19, KBTBD4, CYTH3,
MYC, C5orf34, MUC3A, CHSY1, UHRF1, ZBTB14, KCNRG, ZNF383, PHLDA3, FOSL2, STK16, CKMT1B, NDRG2, NFKBIA, AFMID, BECN1, SARS1, GJC1, KPNA7, RUNDC3A, PRELID3A, MAN2B1, CKLF, IZUMO1, F2RL1,
CXCL5, SLC14A2, ARFRP1, GCSAM, C15orf40, HTR3A, PBX2, ACTR8, HSD17B14, ZNF544
